Set: BRD-A58564983_SELAMECTIN_HEPG2_6.0_h_10.0_um
Species: Homo sapiens
Database: Harmonizome dataset LINCS L1000 CMAP Signatures of Differentially Expressed Genes for Small Molecules
Set type: small molecule perturbation
Association: gene-small molecule associations by differential expression of gene following small molecule perturbation
Measurement: gene expression by L1000 assay

Increased expression (96):
SAT1, CXCL3, RND3, CD9, FOS, CXCL2, SERINC5, ACKR3, EGR1, KLF10, IER2, TIPARP, KLF4, SERPINE1, NR4A1, CSTA, JUN, CXCL1, NFIL3, KLF6, CCL20, NR4A3, IGKC, GAB2, IGL,
RAB11FIP1, CYP4B1, SFRP4, ATF3, ATP2C2, GAS6, EREG, NFE2L2, DDIT4, EGR3, PER1, SIK1, IGHM, IER3, MAFF, PPP1R15A, IGKV4-1, IGHD, CEBPZ, 1060P11.3, IGLJ3, DDIT3, ABCG1, NTRK2, GADD45A,
NR4A2, ZCCHC8, TNFAIP3, BTG1, BHLHE40, DUSP3, CDC50B, IGKV1-5, TRIB1, HERPUD1, IFRD1, MAP7, ZBTB20, FOSL1, GSE1, FOXO3, HES1, FOSB, F2RL1, CHIC2, BGN, MYC, JAG1, KYNU, PHLDA2,
ZEB2, HBEGF, DUSP1, MCL1, GEM, NOTCH1, DUSP6, ICAM1, JUNB, UVRAG, MTHFD2, CXCL8, ZNF331, EGR2, CCN1, RGS1, DNAJB9, NFKBIA, BHLHE41, SLC3A2, INHBA

Decreased expression (46):
IFITM3 GNAS CP GATM PPL GNG11 IFITM2 SPARC MCAM SNRNP25 PCSK6 BST2 SERPINI1 AOX1 GGH SKP2 TPM1 C1QTNF3 POSTN PXMP2 CDC25B VCAN PACSIN2 KIF20A ACOX2
SPP1 PRDX1 HDDC2 NMU CFB AGT CYTL1 BAX NPY FHL1 CKB B3GNT1 KANK2 HLF REEP1 PCLAF NREP SERPINA1 RBPMS LAMC1 S100A8
